Organism: Homo sapiens
Source: Enrichr library LINCS L1000 Chem Pert
Set type: genes differentially expressed after treatment with a drug or compound
Resource: https://clue.io/

Up-regulated or higher (59):
- C5 (complement C5)
- HESX1 (HESX homeobox 1)
- CD44 (CD44 molecule (IN blood group))
- CCR9 (C-C motif chemokine receptor 9)
- CACNG4 (calcium voltage-gated channel auxiliary subunit gamma 4)
- GCFC2 (GC-rich sequence DNA-binding factor 2)
- ADAMTS7 (ADAM metallopeptidase with thrombospondin type 1 motif 7)
- HNF4G (hepatocyte nuclear factor 4 gamma)
- AK2 (adenylate kinase 2)
- ARMC9 (armadillo repeat containing 9)
- ALDH18A1 (aldehyde dehydrogenase 18 family member A1)
- DDX31 (DEAD-box helicase 31)
- DHRS7 (dehydrogenase/reductase 7)
- AMACR (alpha-methylacyl-CoA racemase)
- TMEM106C (transmembrane protein 106C)
- FBXL12 (F-box and leucine rich repeat protein 12)
- NOX4 (NADPH oxidase 4)
- ECEL1 (endothelin converting enzyme like 1)
- APBB2 (amyloid beta precursor protein binding family B member 2)
- CNOT3 (CCR4-NOT transcription complex subunit 3)
- ULK2 (unc-51 like autophagy activating kinase 2)
- GLP2R (glucagon like peptide 2 receptor)
- AMDHD2 (amidohydrolase domain containing 2)
- RAD50 (RAD50 double strand break repair protein)
- ARHGAP35 (Rho GTPase activating protein 35)
- DSG2 (desmoglein 2)
- CALU (calumenin)
- SMNDC1 (survival motor neuron domain containing 1)
- ERLIN1 (ER lipid raft associated 1)
- TSEN2 (tRNA splicing endonuclease subunit 2)
- CLDN7 (claudin 7)
- COPZ2 (coat protein complex I subunit zeta 2)
- INVS (inversin)
- ERG (ETS transcription factor ERG)
- CACNG5 (calcium voltage-gated channel auxiliary subunit gamma 5)
- CCDC91 (coiled-coil domain containing 91)
- DDX28 (DEAD-box helicase 28)
- CCL25 (C-C motif chemokine ligand 25)
- CAV2 (caveolin 2)
- PRY (PTPN13 like Y-linked)
- ARHGAP33 (Rho GTPase activating protein 33)
- ADH5 (alcohol dehydrogenase 5 (class III), chi polypeptide)
- PTK2B (protein tyrosine kinase 2 beta)
- CDK10 (cyclin dependent kinase 10)
- NR3C1 (nuclear receptor subfamily 3 group C member 1)
- BHLHE40 (basic helix-loop-helix family member e40)
- RAC2 (Rac family small GTPase 2)
- FAIM (Fas apoptotic inhibitory molecule)
- NPM1 (nucleophosmin 1)
- RNF34 (ring finger protein 34)
- EN1 (engrailed homeobox 1)
- JPT2 (Jupiter microtubule associated homolog 2)
- CNOT8 (CCR4-NOT transcription complex subunit 8)
- CRCP (CGRP receptor component)
- ATP1A1 (ATPase Na+/K+ transporting subunit alpha 1)
- CDHR1 (cadherin related family member 1)
- CACNA1I (calcium voltage-gated channel subunit alpha1 I)
- IFI44L (interferon induced protein 44 like)
- ANK1 (ankyrin 1)

Down-regulated or lower (15):
DCAF6 BHLHE40 PLEKHH3 DNAH3 CEP135 CDC14B CYP3A43 KCNJ12 CCDC25 COPB2 RPP38 BHMT2 FASTKD5 TEDC2 CTTN

Gene set: CPD002 MCF7 6H-suloctidil-10.0
